Organism: Mus musculus
Source: Enrichr library SysMyo Muscle Gene Sets
Set type: genes differentially expressed in disease samples or models against controls
Resource: http://sys-myo.rhcloud.com/

Up-regulated or higher (30):
- Acot9 (acyl-CoA thioesterase 9)
- Aif1l (allograft inflammatory factor 1-like)
- Apobec2 (apolipoprotein B mRNA editing enzyme, catalytic polypeptide 2)
- Brd3 (bromodomain containing 3)
- Btf3l4 (basic transcription factor 3-like 4)
- Celf1 (CUGBP, Elav-like family member 1)
- Fam241a (family with sequence similarity 241, member A)
- Fbp1 (fructose bisphosphatase 1)
- Hif1an (hypoxia-inducible factor 1, alpha subunit inhibitor)
- Mlip (muscular LMNA-interacting protein)
- Mrps22 (mitochondrial ribosomal protein S22)
- Myom1 (myomesin 1)
- Pabpn1 (poly(A) binding protein, nuclear 1)
- Pdlim5 (PDZ and LIM domain 5)
- Psmc5 (protease (prosome, macropain) 26S subunit, ATPase 5)
- Cd36 (CD36 molecule)
- Schip1 (schwannomin interacting protein 1)
- Sh3bgr (SH3-binding domain glutamic acid-rich protein)
- Slc25a5 (solute carrier family 25 (mitochondrial carrier, adenine nucleotide translocator), member 5)
- Smim7 (small integral membrane protein 7)
- Sms (spermine synthase)
- Snrpn (small nuclear ribonucleoprotein N)
- Srsf5 (serine and arginine-rich splicing factor 5)
- Sucla2 (succinate-Coenzyme A ligase, ADP-forming, beta subunit)
- Trdn (triadin)
- Ube2a (ubiquitin-conjugating enzyme E2A)
- Wwtr1 (WW domain containing transcription regulator 1)
- Zfand5 (zinc finger, AN1-type domain 5)
- Zfp512 (zinc finger protein 512)
- Zfp617 (zinc finger protein 617)

Set: MGS151 Murine myoblast Ala expansion in overexpressed Pabpn1 OPMD v untransfected PMID Unknown
